CPC017 NPC 24H-ic 261-10.0
Homo sapiens, Enrichr library LINCS L1000 Chem Pert

Set type: genes differentially expressed after treatment with a drug or compound
Resource: https://clue.io/

Up-regulated or higher (48):
ATP11A, BCLAF1, TSKU, NFATC4, PIGB, DPF2, CTBS, UBQLN2, PPP1R14B, AVEN, SPDL1, RGS9, AKR1B1, CORO1A, CPA2, CTBP2, CEP170, CAPN10, PMAIP1, LDB3, EZH2, ARHGDIA, ATP2B2, IQGAP1, ZNF821,
ASMT, FGF5, SMNDC1, NQO2, CXCR5, ADRB3, SLC5A6, CCL5, ERVMER34-1, ITGA2B, NABP1, TEX41, CNPY2, KCNJ12, SH3BP5, CHRNA4, ATG4A, CHMP1B, COX7C, SPINK2, ZNF83, CCR9, SNTB2

Down-regulated or lower (31):
- GATA1 (GATA binding protein 1)
- GAS8-AS1 (GAS8 antisense RNA 1)
- HTR3A (5-hydroxytryptamine receptor 3A)
- STAMBP (STAM binding protein)
- SPAG7 (sperm associated antigen 7)
- BTBD3 (BTB domain containing 3)
- CSGALNACT2 (chondroitin sulfate N-acetylgalactosaminyltransferase 2)
- PPID (peptidylprolyl isomerase D)
- RPAP1 (RNA polymerase II associated protein 1)
- PGRMC1 (progesterone receptor membrane component 1)
- CCDC81 (coiled-coil domain containing 81)
- CUL9 (cullin 9)
- AP3S2 (adaptor related protein complex 3 subunit sigma 2)
- ABCE1 (ATP binding cassette subfamily E member 1)
- MAPKAPK5 (MAPK activated protein kinase 5)
- CREBBP (CREB binding lysine acetyltransferase)
- ADRA1A (adrenoceptor alpha 1A)
- CLDN11 (claudin 11)
- ARL6IP4 (ARF like GTPase 6 interacting protein 4)
- FOLH1 (folate hydrolase 1)
- CALD1 (caldesmon 1)
- CALM1 (calmodulin 1)
- IL27RA (interleukin 27 receptor subunit alpha)
- GFPT1 (glutamine--fructose-6-phosphate transaminase 1)
- ANAPC5 (anaphase promoting complex subunit 5)
- DNAH6 (dynein axonemal heavy chain 6)
- ANGPT2 (angiopoietin 2)
- DHX8 (DEAH-box helicase 8)
- GABRG2 (gamma-aminobutyric acid type A receptor subunit gamma2)
- GNAS (GNAS complex locus)
- HFE (homeostatic iron regulator)
